Organism: Homo sapiens
Source: Harmonizome dataset Tahoe Therapeutics Tahoe 100M Perturbation Atlas
Set type: drug perturbation
Association: gene-drug perturbation associations by differential expression of gene following drug perturbation
Measurement: gene expression by RNA-seq

Increased expression (100):
RUNX1, MBNL2, SLC12A2, SNTB1, ZMYND8, EPHB2, P4HA1, MGAT5, NDRG1, ZNRF3, HSP90B1, ATP11A, TRIM2, AOPEP, SREBF2, RNF43, MACC1, B4GALT5, SPATA13, NKD1, RHOBTB3, PARP4, BCLAF1, RNF149, ATP2C2,
BTBD9, MEIS2, MSI2, PRELID2, PTEN, ATP10B, UBAC2, HDAC4, GRK3, IL20RA, CHST11, SORBS1, HNRNPA1, ATXN1, FHIP1A, UBR2, PTPRJ, SBF2, MECOM, YEATS2, SAMD4A, ABHD2, ESYT2, SPTBN1, UTY,
SPATS2L, TRIO, LRBA, DIAPH3, CD46, FNIP1, SRRM2, GBE1, DSCAM, ARGLU1, AFF1, OGA, DHRS3, MBOAT2, MACF1, PRKCA, SYNE2, CALR, MYH9, PTK2, ARHGEF10L, ETV6, GRAMD2B, SCARB1, FNDC3B,
DENND4C, NRIP1, TJP2, TMEM62, METTL15, MCTP2, MAP3K1, DNM2, PPP1CB, YAP1, XRN1, CEMIP2, IFNGR1, PHC3, ARHGAP32, BICRAL, ETNK1, MLPH, FUT8, RBM26, PARP8, EHF, RERE, FAT1, CMIP

Decreased expression (100):
INTS6, TPT1, EGR1, ANXA2, VCL, GAPDH, PLSCR2, HCN1, ZSWIM6, CYP3A5, SP100, TM4SF19, B2M, AREG, CTNNA1, PERP, RAB7A, ACTG1, PKM, C6orf132, XAF1, FTL, GCLC, TJP1, RSAD2,
RNF213, POU2F2, MAP7, ERN1, MCTP1, MUC20, POF1B, HSP90AA1, PARP14, NPSR1, SDC4, DDX60, GOLGB1, TM4SF1, RPLP1, EIF1, RIGI, NABP1, UBAP2, PTMA, HSPH1, GULP1, ANKRD10, SLC38A1, RPS6,
MX2, EZR, SETX, LYZ, TNFRSF21, ARIH1, IFIT3, N4BP2L2, PLSCR1, RPS24, IFI6, LCN2, DNAJC15, PMP22, NFAT5, NCOA7, EFNB2, HM13, STAT3, RPL34, DIAPH1, HKDC1, FBXO39, TNS4, IGFBP3,
MCL1, SLC9A1, SLC16A3, IFIH1, STS, LOC112694756, MX1, STAU1, FOSL1, HOMER1, ARF1, POTEF, RPL31, SLC38A2, DNAJA1, EIF2AK2, PLAUR, HLA-B, HSPA9, GMDS, ATF4, RPL35A, LAMA4, LRRC8A, RPLP0

Gene list: Chlorhexidine (diacetate)_COLO 205
Chlorhexidine (diacetate) perturbation in COLO 205 cell line (Tahoe Therapeutics)
